CPC020 MCF7 24H-BRD-K94248251-10.0
Homo sapiens, Enrichr library LINCS L1000 Chem Pert

Set type: genes differentially expressed after treatment with a drug or compound
Resource: https://clue.io/

Up-regulated or higher (24):
- AASS (aminoadipate-semialdehyde synthase)
- ABI2 (abl interactor 2)
- ACTL7A (actin like 7A)
- AKR1C3 (aldo-keto reductase family 1 member C3)
- AMDHD2 (amidohydrolase domain containing 2)
- BNC2 (basonuclin zinc finger protein 2)
- CAPRIN1 (cell cycle associated protein 1)
- CEBPZ (CCAAT enhancer binding protein zeta)
- CLCNKB (chloride voltage-gated channel Kb)
- COPZ1 (coat protein complex I subunit zeta 1)
- DTNA (dystrobrevin alpha)
- ERGIC3 (ERGIC and golgi 3)
- FERMT2 (FERM domain containing kindlin 2)
- HAVCR1 (hepatitis A virus cellular receptor 1)
- ITGB4 (integrin subunit beta 4)
- JPT2 (Jupiter microtubule associated homolog 2)
- KAT2B (lysine acetyltransferase 2B)
- KCNK15 (potassium two pore domain channel subfamily K member 15)
- KRT84 (keratin 84)
- MAP4K5 (mitogen-activated protein kinase kinase kinase kinase 5)
- NOC2L (NOC2 like nucleolar associated transcriptional repressor)
- PRKCI (protein kinase C iota)
- RPAP1 (RNA polymerase II associated protein 1)
- SYNGR3 (synaptogyrin 3)

Down-regulated or lower (16):
TMEM230, PUM2, ZNF443, RETREG2, ENPP1, POP4, CYP3A43, APMAP, CDC14B, HLA-DRA, CDK17, CYP2A7, SPAG7, F11R, AK2, CTTN
